Organism: Homo sapiens
Source: Harmonizome dataset Tahoe Therapeutics Tahoe 100M Perturbation Atlas
Set type: drug perturbation
Association: gene-drug perturbation associations by differential expression of gene following drug perturbation
Measurement: gene expression by RNA-seq

Increased expression (100):
VIM PTMA STC1 MT2A NDRG1 FAM13A GBE1 P4HA1 COL6A3 PLOD2 TIMP3 ENO1 FTL TGFBI NAV2 B2M AKAP12 PLAUR ANXA2 SERPINE1 CENPF TOP2A NLGN1 NUCKS1 PGK1
ZNF395 KCNMA1 TMSB10 SDK1 MKI67 LIMS1 CXCL8 NAP1L1 RPL37A MXI1 RAI1 KTN1 ZC3HAV1 PDE4D HSP90AA1 EGFR TRIO SEPTIN7 BNIP3 RPS8 LMNA ASPH LRRFIP1 ITGA2 ZNF292
NAV1 RPS3 ANLN EIF1 ABCA1 HSP90B1 HILPDA DTNA LOXL2 PRELID2 RACK1 RPS12 KMT2E DGKD CCDC88A GYS1 CEMIP RPLP2 STXBP1 CLEC1B CENPE DDIT4 ZMYND8 TEAD1 BNIP3L
HLA-B NFE2L1 GNAS RERE SEC61G UGCG ERRFI1 RPL37 FSCN1 MMP12 IGF2BP3 BACE2 SMC4 INHBA CHCHD2 SFXN1 TRA2A RPS19 RPS2 SGO2 MAP2K1 EYA1 TNIP1 NIPBL MARCKS

Decreased expression (100):
- HSPA5 (heat shock protein family A (Hsp70) member 5)
- EXT1 (exostosin glycosyltransferase 1)
- SLC7A11 (solute carrier family 7 member 11)
- PHLDA1 (pleckstrin homology like domain family A member 1)
- EGR1 (early growth response 1)
- KYNU (kynureninase)
- ARIH1 (ariadne RBR E3 ubiquitin protein ligase 1)
- LOC112694756 (uncharaterized LOC112694756)
- PDLIM5 (PDZ and LIM domain 5)
- KPNA4 (karyopherin subunit alpha 4)
- FNDC3B (fibronectin type III domain containing 3B)
- OSMR (oncostatin M receptor)
- SEMA3A (semaphorin 3A)
- ZCCHC7 (zinc finger CCHC-type containing 7)
- ANKRD17 (ankyrin repeat domain 17)
- NALF1 (NALCN channel auxiliary factor 1)
- TFPI (tissue factor pathway inhibitor)
- VMP1 (vacuole membrane protein 1)
- ZSWIM6 (zinc finger SWIM-type containing 6)
- VCL (vinculin)
- SLC7A5 (solute carrier family 7 member 5)
- MON2 (MON2 regulator of endosome-to-Golgi trafficking)
- CREB5 (cAMP responsive element binding protein 5)
- HDAC9 (histone deacetylase 9)
- BRIP1 (BRCA1 interacting DNA helicase 1)
- AKAP9 (A-kinase anchoring protein 9)
- ACTN1 (actinin alpha 1)
- GLIS3 (GLIS family zinc finger 3)
- TRIP12 (thyroid hormone receptor interactor 12)
- CD55 (CD55 molecule (Cromer blood group))
- RABGEF1 (RAB guanine nucleotide exchange factor 1)
- SCFD2 (sec1 family domain containing 2)
- GNB1 (G protein subunit beta 1)
- SPRED2 (sprouty related EVH1 domain containing 2)
- ABL2 (ABL proto-oncogene 2, non-receptor tyrosine kinase)
- TSC22D2 (TSC22 domain family member 2)
- ZNF432 (zinc finger protein 432)
- IARS1 (isoleucyl-tRNA synthetase 1)
- RAB7A (RAB7A, member RAS oncogene family)
- COPA (coat protein complex I subunit alpha)
- ATM (ATM serine/threonine kinase)
- USP15 (ubiquitin specific peptidase 15)
- NABP1 (nucleic acid binding protein 1)
- RPS6KC1 (ribosomal protein S6 kinase C1)
- PICALM (phosphatidylinositol binding clathrin assembly protein)
- TNNC1 (troponin C1, slow skeletal and cardiac type)
- LTN1 (listerin E3 ubiquitin protein ligase 1)
- GSK3B (glycogen synthase kinase 3 beta)
- PPIP5K2 (diphosphoinositol pentakisphosphate kinase 2)
- NPC1 (NPC intracellular cholesterol transporter 1)
- GFPT1 (glutamine--fructose-6-phosphate transaminase 1)
- AHRR (aryl hydrocarbon receptor repressor)
- PHF14 (PHD finger protein 14)
- DCBLD2 (discoidin, CUB and LCCL domain containing 2)
- AP1G1 (adaptor related protein complex 1 subunit gamma 1)
- COG6 (component of oligomeric golgi complex 6)
- ANKHD1 (ankyrin repeat and KH domain containing 1)
- FBXW7 (F-box and WD repeat domain containing 7)
- PALM2AKAP2 (PALM2 and AKAP2 fusion)
- CDK12 (cyclin dependent kinase 12)
- SMC5 (structural maintenance of chromosomes 5)
- WWTR1 (WW domain containing transcription regulator 1)
- SETX (senataxin)
- JMJD1C (jumonji domain containing 1C)
- TTC17 (tetratricopeptide repeat domain 17)
- GOLGB1 (golgin B1)
- DGKI (diacylglycerol kinase iota)
- NFAT5 (nuclear factor of activated T cells 5)
- PSME4 (proteasome activator subunit 4)
- FBXO11 (F-box protein 11)
- GARS1 (glycyl-tRNA synthetase 1)
- SPAG9 (sperm associated antigen 9)
- TXNRD1 (thioredoxin reductase 1)
- TRPC4AP (transient receptor potential cation channel subfamily C member 4 associated protein)
- SIPA1L1 (signal induced proliferation associated 1 like 1)
- TJP1 (tight junction protein 1)
- MB21D2 (Mab-21 domain containing 2)
- VEGFA (vascular endothelial growth factor A)
- RNF216 (ring finger protein 216)
- UBAP2 (ubiquitin associated protein 2)
- SLC39A9 (solute carrier family 39 member 9)
- FNDC3A (fibronectin type III domain containing 3A)
- ZNF207 (zinc finger protein 207)
- STK17A (serine/threonine kinase 17a)
- CCT6A (chaperonin containing TCP1 subunit 6A)
- BLZF1 (basic leucine zipper nuclear factor 1)
- PALLD (palladin, cytoskeletal associated protein)
- NFX1 (nuclear transcription factor, X-box binding 1)
- ATF6 (activating transcription factor 6)
- AKT3 (AKT serine/threonine kinase 3)
- LENG8 (leukocyte receptor cluster member 8)
- FHL2 (four and a half LIM domains 2)
- LPP (LIM domain containing preferred translocation partner in lipoma)
- BRD2 (bromodomain containing 2)
- SON (SON DNA and RNA binding protein)
- ZFAND3 (zinc finger AN1-type containing 3)
- GPATCH2L (G-patch domain containing 2 like)
- PDXDC1 (pyridoxal dependent decarboxylase domain containing 1)
- NUS1 (NUS1 dehydrodolichyl diphosphate synthase subunit)
- HUWE1 (HECT, UBA and WWE domain containing E3 ubiquitin protein ligase 1)

Gene list: Fostamatinib (disodium hexahydrate)_H4
Fostamatinib (disodium hexahydrate) perturbation in H4 cell line (Tahoe Therapeutics)
